Organism: Homo sapiens
Source: Harmonizome dataset Carcinogenome Chemical Perturbation Carcinogenicity Signatures
Set type: small molecule perturbation
Association: gene-small molecule perturbation associations by differential expression of gene following small molecule perturbation
Measurement: gene expression by L1000 assay

Increased expression (21):
PACSIN3, CDPF1, TRIM22, MSRA, CIRBP, MUC1, EPN2, AP1M2, PRR15L, CALCOCO1, ABTB2, TRMT2B, TRIM38, GDPD5, GOLGB1, TTC17, RNF125, REL, HADHB, SECTM1, NPDC1

Decreased expression (114):
- EZH2 (enhancer of zeste 2 polycomb repressive complex 2 subunit)
- CDC20 (cell division cycle 20)
- CDK4 (cyclin dependent kinase 4)
- KIF11 (kinesin family member 11)
- MAD2L1 (mitotic arrest deficient 2 like 1)
- UBE2C (ubiquitin conjugating enzyme E2 C)
- POLE2 (DNA polymerase epsilon 2, accessory subunit)
- CCNB2 (cyclin B2)
- RFC4 (replication factor C subunit 4)
- EXO1 (exonuclease 1)
- TOP2A (DNA topoisomerase II alpha)
- CENPU (centromere protein U)
- CCNA2 (cyclin A2)
- NCAPG2 (non-SMC condensin II complex subunit G2)
- MCM6 (minichromosome maintenance complex component 6)
- H2AZ1 (H2A.Z variant histone 1)
- PCNA (proliferating cell nuclear antigen)
- MAPK13 (mitogen-activated protein kinase 13)
- ZWINT (ZW10 interacting kinetochore protein)
- GINS2 (GINS complex subunit 2)
- MELK (maternal embryonic leucine zipper kinase)
- BIRC5 (baculoviral IAP repeat containing 5)
- PSMG1 (proteasome assembly chaperone 1)
- PLK1 (polo like kinase 1)
- HMGB2 (high mobility group box 2)
- HJURP (Holliday junction recognition protein)
- DTL (denticleless E3 ubiquitin protein ligase adapter)
- KIF4A (kinesin family member 4A)
- CDK1 (cyclin dependent kinase 1)
- CDC45 (cell division cycle 45)
- CDC6 (cell division cycle 6)
- DTYMK (deoxythymidylate kinase)
- PBK (PDZ binding kinase)
- CCNH (cyclin H)
- FANCI (FA complementation group I)
- LBR (lamin B receptor)
- SPAG5 (sperm associated antigen 5)
- DBF4 (DBF4-CDC7 kinase regulatory subunit)
- FBXO5 (F-box protein 5)
- EXOSC8 (exosome component 8)
- KIF14 (kinesin family member 14)
- CDCA8 (cell division cycle associated 8)
- STMN1 (stathmin 1)
- TIPIN (TIMELESS interacting protein)
- HMGA2 (high mobility group AT-hook 2)
- MCM10 (minichromosome maintenance 10 replication initiation factor)
- NEIL3 (nei like DNA glycosylase 3)
- UBR7 (ubiquitin protein ligase E3 component n-recognin 7)
- USP1 (ubiquitin specific peptidase 1)
- NSD2 (nuclear receptor binding SET domain protein 2)
- ASF1B (anti-silencing function 1B histone chaperone)
- RFC3 (replication factor C subunit 3)
- DCK (deoxycytidine kinase)
- CDT1 (chromatin licensing and DNA replication factor 1)
- TUBG1 (tubulin gamma 1)
- TEX30 (testis expressed 30)
- CDKN3 (cyclin dependent kinase inhibitor 3)
- ATP1B1 (ATPase Na+/K+ transporting subunit beta 1)
- NEK2 (NIMA related kinase 2)
- HMMR (hyaluronan mediated motility receptor)
- PTTG1 (PTTG1 regulator of sister chromatid separation, securin)
- LSM6 (LSM6 homolog, U6 small nuclear RNA and mRNA degradation associated)
- TRIP13 (thyroid hormone receptor interactor 13)
- KIF15 (kinesin family member 15)
- CEP55 (centrosomal protein 55)
- GAR1 (GAR1 ribonucleoprotein)
- PARP2 (poly(ADP-ribose) polymerase 2)
- FOXM1 (forkhead box M1)
- NUP85 (nucleoporin 85)
- ASPM (assembly factor for spindle microtubules)
- NUSAP1 (nucleolar and spindle associated protein 1)
- DNA2 (DNA replication helicase/nuclease 2)
- GINS1 (GINS complex subunit 1)
- VRK1 (VRK serine/threonine kinase 1)
- FEN1 (flap structure-specific endonuclease 1)
- RACGAP1 (Rac GTPase activating protein 1)
- BORA (BORA aurora kinase A activator)
- OIP5 (Opa interacting protein 5)
- NDC80 (NDC80 kinetochore complex component)
- TTK (TTK protein kinase)
- DLGAP5 (DLG associated protein 5)
- PRC1 (protein regulator of cytokinesis 1)
- SPC25 (SPC25 component of NDC80 kinetochore complex)
- CENPN (centromere protein N)
- MCM5 (minichromosome maintenance complex component 5)
- CKS2 (CDC28 protein kinase regulatory subunit 2)
- TAF5 (TATA-box binding protein associated factor 5)
- TPX2 (TPX2 microtubule nucleation factor)
- TK1 (thymidine kinase 1)
- UBE2S (ubiquitin conjugating enzyme E2 S)
- PHGDH (phosphoglycerate dehydrogenase)
- CDCA3 (cell division cycle associated 3)
- POLE (DNA polymerase epsilon, catalytic subunit)
- CTNNAL1 (catenin alpha like 1)
- MCM4 (minichromosome maintenance complex component 4)
- CHAF1B (chromatin assembly factor 1 subunit B)
- SPDL1 (spindle apparatus coiled-coil protein 1)
- RBBP8 (RB binding protein 8, endonuclease)
- KIF20A (kinesin family member 20A)
- RPA3 (replication protein A3)
- EXOSC9 (exosome component 9)
- DEPDC1 (DEP domain containing 1)
- MCMBP (minichromosome maintenance complex binding protein)
- LMNB1 (lamin B1)
- NUP93 (nucleoporin 93)
- UNG (uracil DNA glycosylase)
- H2AX (H2A.X variant histone)
- NCAPH (non-SMC condensin I complex subunit H)
- TACC3 (transforming acidic coiled-coil containing protein 3)
- CKAP2 (cytoskeleton associated protein 2)
- CDC25B (cell division cycle 25B)
- BANF1 (barrier to autointegration nuclear assembly factor 1)
- EMC8 (ER membrane protein complex subunit 8)
- ECT2 (epithelial cell transforming 2)

Set: CRCGN015_MCF10A_48H:N12
tetranitromethane 11.26 um perturbation at 48 h in MCF10A (Carcinogenome)
